Perturbed factor: STAT3 (DataSet_03_261)
Organism: Homo sapiens
Source: KnockTF
Method: differential expression after knockdown or knockout of a transcription factor or cofactor; direction is not given

Most changed genes, in the source's order (500):
STAT3 ATF6 BCYRN1 IGFBP1 TUBB2A IGFBP3 HAS3 COL4A1 DYNLT1 DAW1 CCL20 MMP1 SCG5 NT5E DDX21 YWHAH CLIP4 RAB28 ACVR1 CD46 SFRP1 IL1B EEF2K SRGN CDC23
HMOX1 NQO1 ETS2 SNAI2 PPAT ISCA1 FOXQ1 MFAP5 SSR1 B4GALT3 ADRB2 ZNF721 CLIP3 SLC35F5 TPST2 ABHD5 SACK1H THBS1 SAR1B PRSS23 RIN2 KHSRP CDC42EP4 TM4SF1 IL6
KYNU CXCL8 PPP3R1 TNFRSF11B ADGRG1 PRELID1 DHRS2 TM4SF4 CXCL2 YAP1 TMED2 DCP2 KCNJ16 ATP6V1G1 ISG20 LPAR1 UBE2A SMAD6 PABPC4 PLAT DKK1 DDIT4 NFKBIZ HCP5 IRF9
SCD TAF2 TAF15 TERF2 SLC41A3 CCNE2 AMMECR1 ZNF35 FNDC3A RGS20 SLC47A1 RAN FOSB PIGS LOC440900 PTPRR H4C3 TMEM97 TAGLN PRPH ABCA1 GLCE TNFRSF21 STX2 ENC1
CXCL1 RBM39 CALB1 GCNT1 CD63 NUDT15 CTSC ZNF57 MMD NPFFR2 DDT HBQ1 COX17 EFEMP1 CDCA8 EPAS1 NDUFA3 BBS1 ASB1 LOC723972 CDR2 KITLG HIBADH PAPOLA KRT8
PRKRA GUF1 TBCD OSGEPL1 CTSL DPYSL3 SMAP1 PRRT3 SH3GL3 VAMP8 MCM3 NHLRC3 NT5C2 SLC25A15 MFHAS1 MARCKSL1 SLC11A2 LRP11 BEX2 ATP6V0E2 PFDN6 NRP1 CIAO1 ZNF532 HLA-B
CLDN1 POLR2I H2AZ2 SH3PXD2A CITED2 SPARC ANPEP PRKCH LRRC49 TCF3 HNRNPA0 TNFSF10 CCNA1 AKR1C4 NCAPG2 TGFBI PMAIP1 HMGCS1 GALNT16 RALA PPTC7 FGF2 ANKRD10 CPD CPT2
RASA1 CANX WASHC3 RAP2C POLE2 DHFR PNMA2 STAC KLHL2 NRIP3 MICAL2 LOC404266 PTBP3 ARPC1B MYL6B PPP1CC LGALSL RCN1 FOS CAMSAP2 NPEPL1 HMGB2 STK40 NPC1 ACAD11
PLS1 SPANXC RRM2 SERPINH1 IFI35 AVPI1 CD24 EPB41L5 MEIS3P1 ADAMTS1 APH1A EDN1 ATG12 TMEM183A CGNL1 TDG RND3 ALDOC RPA3 PDZD4 MNT F2RL1 RBP1 TMEM183BP TSPAN31
SNAPC1 CYP24A1 MARVELD2 CETN2 LOC285074 FGFBP1 PBX2 MGLL CCDC50 PLEKHA1 PPM1D LMO4 PEX11A LRRC26 CNFN LAMB1 DYNLT2B ZFP30 AXL SLC25A10 RRAGD IGFBP7 CFD SLC30A9 GJA1
ZNF367 KIF13B TRAFD1 TP53BP1 CLDND2 CHST10 ZBED2 SIX4 POLR1G ASF1A IL13RA2 CENPU LMAN1 ABCD3 KCNG3 RAD51AP1 DUSP1 ABCB7 MTIF3 FSTL3 KLHL28 MSLN CNN3 GOLT1A GAS6
ZNF610 NICN1 TRRAP CHCHD5 GNAI2 AIG1 NKAP COX7C SRP19 ZNF121 TOR1AIP2 ANKRA2 PCDH20 H2BC9 SLC38A2 PTGIS FBXO5 DHRS1 FLRT3 MXRA5 RNF181 SPP1 HS3ST1 SERF1B DNAJB2
PLAUR BBX IFI6 MSMO1 SF3B2 CGN RPAIN HSPH1 GALNT11 AMN1 CD55 ADI1 HSPA1A HSD17B8 BAMBI AKR1C2 H2AC18 PPIB IMPA1 MAP3K8 ASNS CLIC4 MRPL14 MMP10 RIT1
SERINC1 RSBN1 ENO2 CHD8 RSU1 SLC45A3 ERH TMEM9B RNF4 SLC7A11 RABAC1 BAX SLC39A6 ZNF827 TNFSF9 BEX3 TCEA2 ZNF217 LRCH2 GLRX ANKRD1 BCL2L2 SACM1L MALT1 H4C12
CFB CLMP CAV1 ZFP90 COX20 ZFYVE26 ZNF706 PTGES3 TUSC3 ITGAV GNG12 DDX23 DAPK1 AKAP12 ALPK2 APP ABCE1 ZNF813 RIN3 NAP1L5 VCAN BAZ2B MKNK2 E2F3 RAB26
ODAD4 IL32 ZDHHC6 SFXN1 FOLR1 CUTC DHDH NDUFS4 EIF4G1 ANKRD29 CCDC6 MPC1 LRRC59 NDUFB8 FIBP ARHGAP18 KPNA4 PSMD11 NMUR2 RNPEP DOCK2 PHGDH HELZ2 LLGL1 WHR1
MAPRE1 PSMB9 ZNF679 BOLA2 SPRED1 STRN3 ANKRD17 ZNF83 SPC24 MAEA MATN3 HSD17B14 UBE2L6 BIRC6 VSTM1 GSTO2 PHF21A MAP4K5 HERC2 IFITM1 ANKRD27 RAB4A SNURF SPHAR GNG5
KCTD14 TMEM60 MTHFD1L STX6 DUSP10 LRRC38 GARNL3 HIF1A DEK LOC388588 KLF4 CDCA3 JAZF1 STK36 RPS6KA4 COL17A1 REEP1 LAMA3 U2AF1 SULF2 WRNIP1 KRT80 PMEPA1 PSMB10 CRIM1
COL5A1 TBC1D9 ZNF789 PEG10 DDX24 SNX8 MALL TMEM160 CCT6A ATP9A ZNF426 SPAG4 DEFB105A HSP90B1 MUM1 TK1 TNFRSF9 ATP1B2 HLA-G SLC35E3 FHL2 GTF2H5 DNAJB11 ZSCAN12 TIMM8B
PHOSPHO2 ACBD7 SPATA20 ZNF30 SLC27A2 CHIC2 CYSLTR2 COPG2 FZD6 SLC66A3 MORN2 MTFR1 PINK1 RALGPS1 TMEM91 PLPP5 EPSTI1 NARF CENPN DPY30 CLPTM1L FKBP3 SERTAD4 WBP2 TMEM145
